# BC-86-PL11_0.1uM

Organism: Homo sapiens
Source: Harmonizome dataset NIBR DRUG-seq U2OS MoA Box Gene Expression Profiles
Set type: drug perturbation
Association: gene-drug perturbation associations by differential expression of gene following drug perturbation
Measurement: gene expression by RNA-seq

Dose=0.1uM, 2-[(Formyl-Hydroxy-Amino)-Methyl]-Heptanoic Acid [1-(2-Hydroxymethyl-Pyrrolidine-1-Carbonyl)-2-Methyl-Propyl]-Amide, Peptide Deformylase (PDF) Inhibitors;Mitochondrial Translation Inhibitors;Membrane Alanine Aminopeptidase (Aminopeptidase N) Inhibitors targeting ANPEP, PDF (Novartis, 443600)

Increased expression (1):
NONO

Decreased expression (1):
- RIOX1 (ribosomal oxygenase 1)

Link: https://pubchem.ncbi.nlm.nih.gov/compound/443600
